Organism: Homo sapiens
Source: Enrichr library RummaGEO DrugPerturbations 2025
Set type: genes differentially expressed after treatment with a drug or compound
Resource: https://rummageo.com/

Up-regulated or higher (1242):
ABCA3, ABCC3, ABCC6, ABHD14B, ABHD18, ABHD4, ABI3BP, ABLIM3, ACAD10, ACAD11, ACADVL, ACD, ACHE, ACO1, ACSL5, ACSS2, ACTA2, ACVRL1, ADA2, ADAM23, ADAMTS18, ADAMTS4, ADAMTS7, ADAMTSL4, ADAMTSL5,
ADAP2, ADARB1, ADAT2, ADCY6, ADGRG1, ADGRG6, ADIPOR1, ADRB2, ADSS1, AEBP1, AFAP1L1, AGTR1, AHCYL1, AIG1, AK1, AK4, AK5, AKR1B10, AKR1C1, AKR1C2, ALDH1A3, ALDH1L1, ALDH3A1, ALDH3A2, ALDH3B1,
ALDOC, ALS2CL, AMN1, AMPD3, ANGEL1, ANGPT2, ANGPTL2, ANGPTL4, ANKDD1A, ANKRA2, ANKRD1, ANKZF1, ANXA3, AOX1, AP1G2, AP3S2, APCDD1L, APLN, APLP2, APOBEC3G, APOD, APOL1, APP, AREG, ARFGAP3,
ARHGAP23, ARHGAP24, ARHGAP4, ARHGAP9, ARHGEF28, ARMCX2, ARMCX3, ARRDC2, ARRDC4, ARSD, ARSG, ASB9, ASMT, ASPH, ASS1, ATF3, ATG16L2, ATG4A, ATP2A3, ATP6AP2, B2M, B3GNT9, BAALC, BACE2, BBS2,
BCAM, BCAR3, BCAS3, BCL11B, BCL2L1, BCL2L13, BCL6, BCL6B, BDKRB2, BHLHE40, BHLHE41, BMP2, BMP6, BMX, BNC1, BNIP3, BNIP3L, BTBD10, BTN3A1, BTN3A2, BTN3A3, C10orf88, C11orf71, C11orf96, C14orf39,
C14orf93, C17orf107, C1GALT1C1, C1orf115, C22orf23, C2CD2, C2CD2L, C6orf141, C9orf72, CA8, CACNA1C, CACNG8, CADM4, CADPS2, CALCOCO1, CALCOCO2, CAMK2B, CAMKK1, CAMKK2, CAMTA2, CAPN12, CAPN2, CARD11, CARD8, CARNS1,
CAV2, CBX7, CCDC122, CCDC28A, CCDC50, CCDC68, CCDC69, CCL14, CCN2, CCNA1, CCNB1IP1, CCND1, CCND2, CCNG1, CCNI, CCPG1, CD274, CD44, CD46, CD47, CD55, CD59, CD68, CD82, CD9,
CDC37L1, CDC42EP2, CDC50A, CDCP1, CDH6, CDH8, CDHR1, CDPF1, CDR2, CEACAM19, CEBPB, CELF6, CEPT1, CERS2, CFAP263, CFAP73, CFLAR, CGREF1, CHMP1B, CHORDC1, CHPF2, CHST2, CLDN1, CLDN14, CLEC1A,
CLEC1B, CLIP4, CLMN, CLYBL, CMBL, CMPK1, CNIH1, COG6, COL18A1, COL20A1, COL4A6, COL7A1, COL8A2, COL9A1, COLEC12, COPG2, COQ10B, COX18, COXFA4L2, CPA4, CPM, CPNE7, CPQ, CPZ, CRACDL,
CRADD, CRAT, CREG1, CRELD1, CRIPT, CRISPLD2, CRTAP, CRY1, CRY2, CRYL1, CSF3, CSGALNACT2, CSNK1A1, CSNK1E, CST1, CTC1, CTSB, CTSO, CTSS, CUL4B, CXADR, CXCL1, CXCL12, CXCL8, CXCR4,
CXorf38, CYBRD1, CYP1B1, CYP26B1, CYP27A1, CYP2R1, CYP51A1, CYRIA, CYTL1, DACH1, DAW1, DCAF12L1, DDIT4L, DDX60L, DEAF1, DEGS1, DENND2D, DENND3, DENND6B, DERL1, DESI2, DGKA, DGLUCY, DHRS3, DHX58,
DIMT1, DIPK2B, DKK3, DMKN, DNAH5, DNAI3, DNAJA4, DNAJB13, DNAJB5, DNAJB9, DNAJC21, DNASE1L1, DNHD1, DOCK6, DOK1, DOK7, DPPA4, DRAM1, DRAM2, DUSP12, DUSP22, DUSP4, DUSP5, DUSP6, DYM,
DYNLT3, DYSF, EBF4, ECE1, ECI2, EDN1, EDNRB, EEIG1, EFCAB13, EFEMP1, EFL1, EGR1, EHD4, EIF2AK1, EIF4A2, EIF4B, EIF4E3, EIF4ENIF1, EIF5A2, ELMO1, ELP2, EMC2, EMCN, EMILIN3, EML2,
EML6, EN2, ENO2, ENOX1, ENTREP2, EPGN, EPHA1, EPHX1, EPHX2, ERCC5, ERFL, ERGIC1, ERLEC1, ERMP1, ERO1B, ERP44, ERRFI1, ESM1, ESPN, EVA1C, EVC2, EXD3, EZH1, F11R, F2RL2,
F3, FAHD2B, FAM110A, FAM114A1, FAM131A, FAM163B, FAM167A, FAM20C, FAM228B, FAM234A, FAM24B, FAM3D, FAM43B, FAM81B, FAM8A1, FBLN7, FBP1, FBXL2, FBXL5, FCHSD2, FCRL3, FDFT1, FERMT3, FEZ2, FFAR2,
FGF12, FGF7, FGFR3, FITM2, FKBP10, FKBP1A, FMNL1, FMOD, FN3K, FNTA, FOXO6, FRY, FTL, FUCA1, FYN, G0S2, GAA, GABARAPL1, GABBR2, GADD45A, GAL3ST4, GALC, GALK2, GALNT11, GALNT18,
GALNT6, GATAD1, GBE1, GBGT1, GBP2, GCLC, GCLM, GDA, GDE1, GDF15, GFPT1, GID4, GINM1, GJD3, GK, GLIS2, GLT8D1, GNAI1, GOLGA2, GOLGA6B, GOLGA8A, GOLGA8B, GOLT1B, GOSR2, GPBP1L1,
GPR137B, GPR162, GPR173, GPR176, GPR180, GPR3, GPR4, GPR62, GPRC5A, GPX3, GRAMD1C, GRAMD4, GRID1, GRK5, GSAP, GSDMB, GSDME, GSR, GSTM3, GSTO2, GTPBP1, H2BC15, HBEGF, HCLS1, HCN2,
HEATR4, HECA, HERPUD2, HES2, HEXA, HEYL, HHIP, HIC1, HIF3A, HINT3, HLA-B, HLA-DOB, HLA-E, HMG20A, HMGCL, HMGCS1, HNRNPA1L2, HOMEZ, HOOK2, HOXB4, HSD11B1, HSD3B1, HSF4, HSP90B1, HTR1D,
HTRA4, IARS2, ICA1, ICAM1, ICAM5, ICOSLG, IDUA, IFI44L, IFNAR2, IFNGR1, IFT27, IGDCC4, IGF2BP2, IGFBP3, IGFBP4, IGFBP5, IGFBP7, IL12A, IL13RA1, IL15RA, IL17D, IL1B, IL27RA, IL33, IL33R,
IL7R, IMMP2L, INPP5D, INSC, INSIG1, INSIG2, INTS10, IQCB1, IRAK2, IRF2, IRF9, IRGQ, ITGA2B, ITGA5, ITGA7, ITGB3, ITGB4, ITM2A, JAG1, JAK3, KCMF1, KCNAB1, KCNAB2, KCNE4, KCNK1,
KCNK6, KCNT1, KCTD11, KCTD13, KDELR2, KDELR3, KDSR, KHNYN, KIAA0040, KIAA0513, KIAA1191, KIAA1614, KIAA1755, KIRREL3, KIZ, KLF9, KLHDC1, KLHL26, KLHL36, KLHL6, KLHL7, KMT5C, KRCC1, KRT79, KRT8,
KRT86, KRTAP1-5, KRTAP5-11, KYAT1, L3HYPDH, LACC1, LACTB, LAMB3, LAMC2, LARP1B, LARS1, LCP2, LDAF1, LEPROT, LETMD1, LHPP, LIF, LILRA6, LIMD1, LLGL1, LMF1, LMNB2, LMTK1, LOC102724428, LONRF1,
LOX, LOXL2, LOXL4, LPAR2, LPCAT1, LPCAT4, LRP10, LRRC3, LRRC57, LRRC73, LRRN3, LRSAM1, LTBP4, LXN, LY75-CD302, LYNX1, MACIR, MACROD1, MAFF, MAFG, MAFK, MALL, MAMDC2, MAN2A2, MAN2C1,
MANBA, MANSC1, MAOA, MAP2K1, MAP3K6, MAP4K5, MAPK8IP3, MARCHF3, MARK4, MAST2, MCAM, MCL1, MEDAG, MEGF6, MEIS3, MELTF, METTL9, MGAT4A, MGLL, MGST1, MINAR1, MKNK2, MLIP, MLPH, MMP1,
MMP11, MMP14, MMP23B, MMRN1, MNMIP1, MOAP1, MOB3C, MOCOS, MOGS, MOK, MORN4, MPPE1, MPV17, MPZL2, MROH1, MRS2, MSMO1, MTARC2, MTHFD1L, MTMR11, MTSS1, MUC1, MXD4, MXI1, MYADML2,
MYC, MYCL, MYCN, MYCT1, MYEF2, MYEOV, MYLK4, MYO15A, MYO1D, MYOM1, MYZAP, NAAA, NADK2, NAMPT, NAP1L1, NAPG, NAT16, NBR1, NDEL1, NDFIP1, NDNF, NDRG1, NEBL, NECAP1, NEDD4L,
NEK9, NFE2L2, NFE2L3, NFKBIZ, NGLY1, NHLRC4, NHSL3, NIPAL3, NKD1, NLRP1, NLRX1, NMD3, NMT2, NOAZFP, NOG, NOMO2, NOTCH2NLB, NOTCH4, NPC1, NPEPL1, NPRL2, NPTX1, NQO1, NR0B1, NR1D1,
NSUN7, NT5M, NTN4, NTPCR, NUCB1, NUCB2, NXNL2, OCEL1, OLFM2, OPLAH, OPRL1, OR3A2, ORAI3, OSBPL2, OSGIN1, OSGIN2, OVGP1, P2RX5, P3H2, P4HA1, P4HA2, P4HA3, P4HTM, PABPC1, PABPC4,
PACC1, PADI2, PALMD, PAMR1, PANX2, PAPLN, PAPSS2, PAQR5, PAQR8, PARP3, PATJ, PAWR, PCBD1, PCBP3, PCCA, PCDHGA5, PCID2, PCMTD1, PCOLCE2, PCSK6, PCYOX1L, PDCD1LG2, PDCD4, PDCD7, PDE2A,
PDE4B, PDGFA, PDGFB, PDIA2, PDIA3, PDIA4, PDIA5, PDK4, PDLIM3, PDPK1, PDXDC1, PEAR1, PEBP4, PELI1, PER1, PERP, PEX5, PFKFB3, PFKP, PGF, PGGHG, PGM1, PGM2, PGM3, PHF1,
PHF10, PHF24, PHGDH, PHLDA1, PHYH, PIGL, PIK3IP1, PIM2, PINK1, PIR, PITPNM3, PIWIL4, PLA2G4C, PLAT, PLCG2, PLEKHB2, PLEKHN1, PLK2, PLK3, PLPP5, PLS3, PODXL, POFUT2, POLG2, POLGARF,
POLR3G, POMGNT1, POPDC3, PORCN, PPCS, PPFIA4, PPM1F, PPM1J, PPP1R13L, PPP1R18, PPP1R3B, PPP1R3G, PPP2R2C, PPP3CA, PRCD, PRKCH, PRKCSH, PRNP, PROCR, PROZ, PRPH2, PRSS23, PRSS3, PRUNE2, PRXL2A,
PSG4, PSG7, PSG8, PSMB9, PSORS1C1, PSTK, PSTPIP2, PTCHD4, PTDSS1, PTGDR2, PTGES, PTGIR, PTGR1, PTGR2, PTGR3, PTHLH, PTK2B, PTPN7, PTPRN2, PVR, PXMP2, PXMP4, PYCR1, PYGL, QSOX1,
R3HDM2, RAB11A, RAB12, RAB18, RAB29, RAB33B, RAB3IP, RAB40B, RAB43, RAB5B, RAB9B, RABGAP1L, RABGEF1, RABIF, RABL2A, RAD21L1, RALGDS, RAP1GAP2, RARB, RARG, RARRES1, RASA4, RASD1, RASGRP2, RASSF2,
RBM20, RBMS3, RBP4, RCN1, RDH10, RDH16, RERG, RFX8, RGCC, RGL2, RGL3, RGMB, RGS11, RHBDD1, RHBDF2, RHCE, RHOQ, RMC1, RNASE4, RNASET2, RNF103, RNF128, RNF145, RNF149, RNF170,
RNF19B, RNF207, RNF212, RNF227, RNF44, ROBO4, RPRD1B, RPS6KA1, RPS6KL1, RRAD, RRAGD, RRAS, RRM2B, RSPH3, RSPO3, RSRP1, RUNX3, RUSC2, RWDD2A, S1PR1, S1PR2, SACK1G, SAXO4, SAYSD1, SCAMP1,
SCARB1, SCARF1, SCG5, SCIN, SCNN1B, SDCBP, SDCBP2, SDHAF4, SDR42E1, SEC14L2, SEC22B, SEL1L3, SEMA3F, SERHL2, SERINC3, SERP1, SERPINB1, SERPINB9, SERPIND1, SERPINE1, SERPING1, SEZ6L2, SFTPA2, SGK1, SH3BGRL2,
SH3BP5, SHC1, SHISA2, SIAE, SIDT2, SIGLEC11, SIGLEC15, SINHCAF, SLC10A3, SLC12A8, SLC13A3, SLC14A1, SLC15A3, SLC15A4, SLC16A12, SLC16A4, SLC16A6, SLC17A5, SLC17A9, SLC19A2, SLC1A1, SLC22A17, SLC22A31, SLC25A23, SLC25A37,
SLC29A2, SLC2A10, SLC2A3, SLC30A5, SLC31A1, SLC35F2, SLC35G2, SLC38A1, SLC39A11, SLC39A4, SLC39A8, SLC44A5, SLC47A1, SLC48A1, SLC50A1, SLC5A10, SLC66A3, SLC6A15, SLC6A6, SLC6A8, SLC7A11, SLC7A7, SLC8A2, SLC8A3, SLC9B2,
SLC9D1, SLCO2B1, SLITRK4, SMAD2, SMAD3, SMIM14, SMIM19, SMOC1, SNAI1, SNAP23, SNAPC3, SNCA, SNRK, SORBS2, SOX2, SOX8, SP100, SP6, SPAG4, SPAM1, SPATA18, SPATS2, SPINT1, SPNS3, SPRY4,
SPTBN2, SQLE, SQOR, SQSTM1, SRGN, SRPX, SRPX2, SRSF5, SRXN1, SSPN, ST3GAL3, ST3GAL6, STAMBP, STAP2, STAT5A, STBD1, STC1, STC2, STK17A, STK24, STN1, STOM, STPG1, STX11, STX12,
STX3, STX6, STXBP1, STXBP2, SUCLG2, SULF1, SULF2, SUSD2, SYNGR2, SYNGR3, SYT15, SYT15B, SYTL3, TACSTD2, TAF1D, TAF4B, TAGAP, TALDO1, TAPBP, TBC1D15, TBC1D2, TBC1D30, TBC1D3D, TBX19, TBXAS1,
TCAF2, TCEA3, TCFL5, TDRP, TEF, TERF2, TERF2IP, TF, TFEC, TFPI, TFPI2, TGDS, TGFB1, TGM2, THAP2, THBD, THBS2, THEMIS2, TIGAR, TIGD6, TIMP1, TINAGL1, TIPARP, TIPE3, TK2,
TKT, TLCD1, TLCD5, TLR5, TM2D1, TM4SF1, TM4SF18, TM6SF1, TMED4, TMEM106A, TMEM120B, TMEM132B, TMEM167B, TMEM171, TMEM178A, TMEM214, TMEM216, TMEM231, TMEM45B, TMEM50B, TMEM63A, TMEM68, TMEM71, TMEM8B, TMEM91,
TMEM92, TMPRSS12, TMTC4, TNFRSF10B, TNFRSF10D, TNFRSF11B, TNFRSF21, TNFRSF6B, TNFSF11, TNFSF15, TNFSF18, TNFSF4, TNFSF8, TNIP1, TNXB, TOB1, TPBGL, TPCN1, TPK1, TRAPPC6A, TRAPPC6B, TRAPPC9, TRIB1, TRIM22, TRIM4,
TRIM5, TRIM6-TRIM34, TRNP1, TRPC1, TRPC4, TRPM4, TSC22D1, TSC22D3, TSKU, TSPAN13, TSPAN2, TSPAN31, TSPAN32, TSPYL2, TTC17, TTC32, TTC7B, TTLL1, TTLL3, TVP23B, TXNDC15, TXNDC5, TXNIP, TXNRD1, TXNRD3,
TYRP1, TYSND1, UBA7, UBE2A, UBE2D1, UBE2D4, UBE2H, UBE2J1, UBE2L6, UBE2R2, UBL4A, UGCG, UGT8, ULBP2, UNC5A, UNKL, UPB1, UQCC1, USP18, USP25, UVRAG, VAMP4, VEPH1, VGF, VLDLR,
VMAC, VMP1, VPS36, VSIG10L, VTI1B, VWA5A, WIPI1, WNK4, WNT2B, XIRP2, XPNPEP3, YBX3, YPEL5, ZBTB18, ZBTB47, ZBTB7A, ZC3H6, ZC3H8, ZCCHC7, ZDHHC13, ZDHHC24, ZDHHC9, ZER1, ZFAND3, ZFP36L1,
ZFP82, ZFYVE28, ZMAT3, ZMYM2, ZNF160, ZNF185, ZNF251, ZNF337, ZNF415, ZNF429, ZNF512, ZNF662, ZNF667, ZNF83, ZNF862, ZSWIM5, ZUP1

Down-regulated or lower (1245):
RRM1, ID2, TRA2B, RRS1, LPCAT3, CDC7, ST6GAL2, NCAPG2, E2F2, SLC4A2, RGS4, POU3F3, AGA, COQ2, MAP10, SOX9, IFIT5, ING3, FUT8, NUP54, TADA2A, EFNB2, CTR9, WDR62, HMGB2,
CD40, UHRF1, MIPEP, TMEM100, HELLS, WARS2, SYTL2, CHST11, TAF15, NUP107, SRBD1, SLF1, RAD21, POLR1A, PHF14, SPATA6, ZBTB2, PTN, FAM169A, UBASH3B, DCBLD1, ADIPOR2, SYT12, MEX3A, ETV5,
TES, HAUS5, VASH2, USP1, SND1, CCNE2, PNN, FOXP4, KDM1A, LSG1, SEMA6C, NRM, SLC25A21, TRIM59, RBBP9, RTN4RL2, SEMA3D, CNN3, CCDC89, UPF2, A2M, NUF2, EXOSC10, MARCKS, RFC5,
CASP8, ZNF724, EIF4G2, ODF2, RNF144A, KIF15, UBR7, AURKB, TRPA1, MAF, CSE1L, COL16A1, DUX4, ZNF594, ADAMTS14, PLK1, TRIM26, CCNB2, RECQL4, CD248, IL21R, LYPD6, HMGN2, OAS3, ZNF362,
CEP72, CDC6, B3GLCT, DHFR, PCLAF, MCM3, TRIM24, PRRX1, BCL2L14, CEP128, TENT5B, HNRNPF, KCNQ5, TMEM200B, NFIL3, PRICKLE2, PAICS, PSME3, NRGN, GJA5, RNF34, TFDP1, CENPN, HYLS1, RPP30,
SIVA1, ZWILCH, PPP2CA, NDC1, CCDC77, TSR1, EXOSC9, TOP2A, CCDC152, CCDC138, DSCC1, CDKN1B, COQ7, PLK4, RUMY4, METTL16, SCGB1D1, CTCF, SUV39H1, RAB8A, DBF4B, DDX39A, DNMT3B, RBM39, SF3B3,
SMPD4, AVIL, HASPIN, HNRNPA3, DIAPH1, PPP4R3A, ABCC5, SGO1, PRR22, NUDT15, HAT1, DTL, SLFN13, CDCA3, GNA14, MCM4, CORO1C, STEAP1, NOL11, NCBP1, NTNG2, ZNF300, PLPPR4, MIS18A, PLVAP,
REPS1, TMEM67, SPSB1, ENPP1, PIGC, ELAVL1, NUP62, CCT6A, TRIM55, CDT1, POLE, TUBA1C, MCUR1, CALHM5, LRRC49, DDX24, UTP14A, MLLT1, CCNF, HROB, PCNT, AFAP1L2, NCAPH, PLRG1, CDC25C,
TUBA1A, HNRNPM, MMP19, KIF23, SIRPA, TIMM10, GASK1B, CEP41, SLC25A13, PRC1, RPP14, POLR1E, NDOR1, WDR17, LSAMP, IPO9, BRI3BP, HSPD1, DUSP12, ANKLE2, MAP3K9, FZD1, WLS, ARHGAP33, SPATS2L,
ZNF492, C4orf46, HNRNPC, TAF9B, BDH1, CHRNA10, ABCB9, CDCA5, DYNC2I2, DPYSL2, GRIA1, TPX2, MBOAT1, RNF4, STIM2, IRAG1, PTBP1, SFXN2, CNIH3, SPIN4, ABL1, SPECC1, PDZRN3, CTNNB1, RBM8A,
FAM131B, CHN1, SLC45A4, RACGAP1, NCAPD3, PGAP4, TMEM201, DYNC1I2, PRPF40B, SIRPB2, SYNE3, FAM110D, KPNB1, TUBB4B, KANSL1, MRGPRF, NUDT10, TEDC2, MEST, CYREN, PRPF4, FILIP1L, DPF3, CSTF2, ZNF71,
ZNF26, NTSR1, CFAP20, TPGS2, GALM, DOLPP1, FERRY3, LMBR1, CENPO, ZNF189, DLGAP5, ACSM3, SLC20A1, ZC3H18, PWWP3A, SYNCRIP, SEMA7A, TUBB, MYBL2, RAB36, KIF22, DDIAS, HPN, ANKRD13A, FANCE,
CCDC134, RCC1, PAFAH2, ZNF596, ANPEP, XRCC5, PPP1R10, PRPF38A, CDCA7, SLTM, DAGLA, AXL, GRB10, RHOBTB2, CNN1, TENM4, BMAL1, MTTP, TROAP, PDCL3, TANGO6, DDX39B, MAGOHB, SAE1, HJURP,
CDC45, EFCAB11, BUD13, SCD, PSMD1, ZNF467, MAP2K4, H2AX, DNAAF4, HSP90AA1, ZSCAN2, HNRNPH1, PCSK7, MELK, FGF10, M6PR, ZNF268, SGO2, KBTBD6, ASF1B, MTNAP1, KCTD10, H2AZ2, MRPL3, ZNF180,
SLC4A3, FANCA, CCDC97, ITPRIPL1, TYMS, GIMAP7, WDR4, GIMAP1, CRISPLD1, ATPSCKMT, AMIGO2, H2AC11, RAB33B, NANOGP8, EFNB3, CENPL, TATDN2, SNTB1, FZD2, SELE, SF1, LRIG1, FZD7, TIPIN, ARL4C,
TSPYL5, GBP1, NVL, SOCS2, RAD51AP1, TARDBP, SMIM10L1, WEE1, PHC1, GBP6, NES, MED20, FAIM, NFIX, PSAT1, SHMT1, TRDMT1, PRPF19, HLX, PKMYT1, SP140L, TUBA1B, YAE1, TOE1, PPRC1,
OXCT1, SMARCD1, OR11H7, TMEM35A, CHAF1B, SP140, SNX5, NRF1, DCTN1, CEP89, MAPK1IP1L, IL18R1, KIF20B, JAM3, LRG1, KLF4, KIF14, TMPO, CAP1, ADD1, MINDY4, TCP1, RASGRP3, SPC24, H2AZ1,
HNRNPH2, INCENP, YTHDF2, INSR, KHSRP, GBP5, WDR91, KHDRBS1, C6orf132, CDK5RAP2, FAM111B, ZNF703, DBI, NSD2, MAPK8IP1, DNA2, CCDC171, CRYZ, SP2, PCDH18, CA12, SCAMP5, CCDC80, GTF2H1, CNOT9,
HTATSF1, SRRT, PCDHGA10, CHRNA5, DIAPH3, HGH1, GJD3, TP53, POLK, TXNL4B, PIMREG, ECM2, SDC2, VSIG10, DIRAS3, NECTIN1, FANCG, DDX46, SPAG5, TRAIP, EZH2, ZNF714, BRIP1, AP4S1, MXRA8,
ALDH1A1, RAD54B, FBXO10, HIRA, DNTTIP2, UBE2C, ACTL6A, CDK2, DPYSL4, PAK1IP1, ARHGAP11A, CYB5B, PKN1, CNN2, ESCO2, EXTL2, MARCHF4, GTF3C2, GINS1, CDC20, LBR, HSPA12A, STMN1, PDSS1, PNRC2,
DCN, SRSF6, TMEM131L, FUS, GPR39, KIF4A, MSTO1, ORC5, NOSTRIN, LRIG3, CKAP2, FMC1-LUC7L2, POLE2, STAC, DDX55, BARD1, SRSF7, DNAJC9, SLC8A1, PSPC1, SHPK, SCMH1, RNLS, LYPD1, FAM81A,
TOPBP1, EXOG, DEPDC1, RAB7B, GLMN, TRIP13, FIRRM, BRCC3, DHODH, SMC3, ZNF239, MNS1, KNTC1, DDX20, ZDHHC22, CPSF3, GINS3, ANP32E, SYNM, RUNX2, CENPF, PLEKHG3, VDR, CDC25B, FAABTP,
ZNF326, IGFLR1, ARHGAP19, HS3ST1, STIL, RNF103-CHMP3, APPL2, ETF1, MED22, TONSL, ZNF608, FBXL14, MAP3K7CL, CSTF2T, NEK2, LANCL2, LCMT2, ZDHHC3, CEP162, TMEM97, SASS6, FOSL2, C1QTNF9B, SH3KBP1, AUTS2,
DDX18, TSSK4, PRPF38B, CYB561A3, NOP58, AGPAT5, CENPE, HEXIM1, MIS12, CKAP2L, HSPA9, MOXD1, MEIS2, NOP56, IFT46, WNT7B, HIVEP3, NCAPD2, RAD54L, XRCC2, ST8SIA4, SMARCE1, SUSD5, PLEKHG2, THADA,
SCRN3, GJA4, SETD1A, ZNF346, PIGM, TOP3A, POMT2, GABRA4, CDCA4, TTYH3, GLE1, TNFRSF19, DRD1, THSD7A, ANLN, HNRNPUL2, NOL9, RANBP10, IP6K1, KIF3B, GDF11, AXIN2, PCDH12, KIF18A, CABLES2,
MRRF, LMNB1, NUP35, RNF182, MCM10, RFC2, ZC3H4, THEM4, AADAT, MDH1B, C1R, FLRT2, THRAP3, HS3ST3A1, CLN6, CAV1, XDH, MTFR2, OSGEP, EXOSC2, PPP1R16B, ERCC6L, MTRR, ERI2, ZFAND4,
CCDC59, DCAF6, CYP26A1, STIP1, DPYSL3, DZIP1L, ZC3H14, SPC25, REEP1, PKIB, PLCE1, HNRNPU, BORA, NUSAP1, ATAD2, TRIM66, SFRP1, PCNA, INTS9, CDCA8, IFT88, HNRNPK, ZNF35, DAB2IP, S100A2,
TFRC, KIF18B, CDKN2C, ELMO2, PPIL2, SSC5D, ITGB3BP, POLA1, CCDC57, TACC3, CORO1A, DEPDC1B, KIF11, NUP50, OIP5, PSIP1, TMEM273, HAUS3, ZW10, CLEC10A, HNRNPA2B1, GLT8D2, ACP2, POLE3, CTIF,
PARP9, NUCKS1, SKA3, NACC1, FBXO9, SFPQ, SOX11, PRTFDC1, RSRC1, PLS1, SUPT16H, C1QTNF6, SRSF2, C12orf43, ZIK1, PNO1, SERPINC1, SMIM29, PFAS, OLFML2A, LRRTM2, CALM3, IQGAP3, HNRNPUL1, HMMR,
LAMA2, ZFTA, DEPDC5, POLR1G, CASP6, ADM5, PAF1, TEAD2, PRR16, IFT56, SART3, WDR43, HNRNPDL, TSPYL4, MAMLD1, AURKA, EVI2B, SCARA3, TACC2, NIM1K, RPL7L1, XYLT1, NRK, RBM17, SARM1,
FAM13B, DENND2B, DGKI, SEPHS1, EID1, RFX2, AUNIP, TARS1, LMNB2, ZNF45, ZNF480, CNIH2, PPP1R8, APEX1, RIN3, SAPCD2, MCM7, TMPRSS4, GLYR1, KNL1, PEG10, HSPH1, TMEM200C, STK38, NCAM1,
CDK1, CBX2, GTSE1, SSRP1, TCOF1, TMEM200A, CHST3, EVI2A, ZNF207, ZNF107, MACROH2A2, CCDC34, RNF20, MCMBP, FLCN, CYB5D1, MLH1, MCM8, PYDC1, BLM, E2F8, LUM, CDCA2, PRMT6, C12orf71,
KIF24, RMI1, SMOX, CENPU, PAQR4, NAA40, GSTCD, NONO, HFE, RHOJ, TEX261, TIMELESS, MCM6, GINS4, CCAR1, DHX57, DNAAF5, HNRNPA0, TIMP2, POU2F2, FAM180A, POLR3B, PTMA, FOXF2, RNF40,
HNRNPR, IPO4, PDGFC, ARL6IP1, EXO1, ANGPT1, OTUB2, SYTL5, PRR11, DNAJC11, CEP43, MAB21L2, LYVE1, RASSF10, SNX22, CENPA, PSRC1, PCNX3, RGS12, MND1, CENPI, RBMXL1, THOC5, RAVER1, TRERF1,
EPC1, RRM2, SF3B4, GPR146, R3HCC1L, ANP32A, GLIPR1, HAUS8, MAP2K6, EIF1AX, GAP43, ZNF367, SRSF1, ASPM, BRCA1, PMP22, UBTD2, ZNF502, FIGNL1, CHRNA1, SLITRK2, NRG1, SHROOM2, PARP8, CXCL2,
GPSM2, VRK1, FBXO43, MYD88, MSH6, UTP25, CFH, NFKBIB, TMSB15B, EXOC3L2, SERBP1, SDC3, USP22, ARMH3, ZC3H15, PTPN9, ZNF587B, PDGFRA, CEP78, PRSS35, CAMK4, NCKAP5L, HOMER2, MORC2, NCS1,
GIMAP6, GPM6B, IDH1, ADGRA2, TMEM237, ACIN1, ARHGAP18, STXBP4, MEOX2, SPRING1, TSPAN18, DOK5, LZTS1, SLFN11, CCDC15, JPT2, C21orf58, VEZF1, CCDC178, FANCD2, FBXL7, EYA2, CWC22, COL1A1, CPA4,
NCAPG, RAD18, H3C7, DPF1, SLC9A8, MYH10, CEND1, ASF1A, TUBB3, CLSPN, MOCS3, TTI1, SF3A3, SOAT1, PIK3R3, DBR1, UNK, MAT2A, MYO18A, AP5M1, TBCK, MASTL, LPAR1, RCAN1, CCT2,
SLC25A30, CCNA2, STK39, EXOSC3, HSPA14, GMNN, MRC1, FOXP1, PHAX, TPM3, THRA, RFC4, KPNA2, RFC3, MATR3, TYW1, TEX15, HNRNPD, DCC, U2AF2, CENPW, MEIS1, KIF20A, APOBEC3B, RBL1,
KDM2B, TMEFF2, CHD3, OLFML3, PCOLCE, KMT5A, PHACTR4, WIZ, RAD23B, COX20, DNAJC5, DOCK2, JADE1, FAF2, DCLRE1A, CREB3L1, CEP55, COLEC11, HNRNPH3, DHX9, EPHB4, FOXC2, PSMD11, KNOP1, NEDD9,
LRRC4, NREP, PRIM1, SKA2, NDE1, SMC4, NCOA5, XPO6, RBM15B, POC5, NASP, ZNF732, CHAF1A, JAKMIP2, KIF26A, PMEPA1, ACE, MKI67, PKNOX1, ZNF100, SLC25A15, PHF19, SRSF10, ARMCX5-GPRASP2, SRSF8,
FABP4, MACROH2A1, XPO1, WWC1, CFAP184, CYP39A1, RRBP1, VILL, PPP4R1, EMP2, LRRC32, RBMX, RAD51D, INIP, CASP7, SF3A1, NOCT, NEXN, TNPO3, ANAPC15, KIF5C, KNSTRN, SDK1, CHEK1, LRRC17,
PARPBP, CENPP, TMEM176A, WDR76, ZNF75A, FBXO5, UTP4, MAGEF1, MYBL1, NAT10, ARHGEF37, TULP3, DHFR2, BMS1, ENPP2, IWS1, INTS4, CCNB1, TCF19, H1-0, RBBP8, SET, EARS2, MTBP, CIP2A,
HNRNPL, CBX1, MXRA5, ARNT2, DCLRE1B, POC1A, ALDH1B1, CCDC150, MAD2L1, KIF21B, NSUN2, RBM10, CTTNBP2, SEMA3G, ZNF365, ARF6, CXXC4, NTM, H2BC21, MAOB, FAM124B, LDB2, B3GALT1, MSH2, TUNAR,
CCDC184, ACTRT3, MRPL35, KIFC1, HDAC2, RBM14-RBM4, RIBC2, UBTF, RFWD3, GINS2, ZWINT, EME1, KCNMA1, ORC6, APH1B, USP32, CENPH, LRRFIP1, NR2F2, TMT1A, TICRR, ZBED1, LPAR4, EHD3, TRIL,
PTBP2, ICMT, ZC4H2, GIMAP8, INSYN2B, CEACAM1, FLVCR2, EIF5, SCFD2, VAPB, CPSF7, DGCR8, MCM5, LIN9, MBNL3, BUB1, FANCI, EIF4G1, NFATC2IP, TTK, MAPRE1, TRA2A, DNMT1, SPDL1, SEMA3A,
DHX15, ITGBL1, PSMC3IP, BUB1B, PLPP3, COQ3, USP40, HIRIP3, FOXM1, TMEM244, PTGS1, SKA1, ARHGEF40, GSPT2, C3AR1, WBP11, LCTL, PLXNA4, MTHFD1, CYTH1, KIF2C, WWP2, ADRA1B, MB21D2, ELOA,
NEIL3, E2F1, PARP1, RBM3, ELAC1, RUNX1T1, ERVK3-1, FOXD1, ISG20L2, NDC80, CDC25A, JUP, ATOH8, GDAP1, FIBIN, PWP1, TSHZ3, AOPEP, NIF3L1, ATP10A, POLD3, ECT2, ESPL1, UBE2E3, RTL3,
RIOX1, DKC1, PEX26, TRAM1L1, DHCR24, SACK1D, OSR1, WDHD1, CSF1R, DKK2, DBF4, WDR73, RORA, ZFP36L2, PTGER2, FEN1, ADD3, BIRC5, SPTA1, GRPR, HOXA7, MAP6D1, CDH4, C19orf47, BCL2,
DEK, CARM1, HMGB3, BRD8, EID3, PBK, PAXIP1, SHCBP1, GALNT10, TNNC1, KAT7, PATZ1, CENPM, DYNLL2, CCDC18, TMEM119, SLC7A5, ZDHHC6, ILF3, SPTBN5

Gene list: GSE233679 5 V 7 NICOTINAMIDE HUMAN
Study: GSE233679
